Organism: Homo sapiens
Source: Harmonizome dataset Carcinogenome Chemical Perturbation Carcinogenicity Signatures
Set type: small molecule perturbation
Association: gene-small molecule perturbation associations by differential expression of gene following small molecule perturbation
Measurement: gene expression by L1000 assay

Increased expression (17):
- AMDHD2 (amidohydrolase domain containing 2)
- CBR3 (carbonyl reductase 3)
- E2F2 (E2F transcription factor 2)
- CIAO3 (cytosolic iron-sulfur assembly component 3)
- C2CD2 (C2 calcium dependent domain containing 2)
- LOC122526780 (uncharacterized LOC122526780)
- STK10 (serine/threonine kinase 10)
- ABCC5 (ATP binding cassette subfamily C member 5)
- PFKL (phosphofructokinase, liver type)
- NUDT9 (nudix hydrolase 9)
- CEMIP2 (cell migration inducing hyaluronidase 2)
- PCNT (pericentrin)
- AGL (amylo-alpha-1,6-glucosidase and 4-alpha-glucanotransferase)
- EPHA3 (EPH receptor A3)
- SCRN1 (secernin 1)
- LOC102724652 (crystallin alpha A2)
- CCNF (cyclin F)

Decreased expression (19):
MRPS2 TRIB3 LDHD THAP11 HAT1 FASTKD5 TMEM109 ILK TLR4 FGFR4 MAPK13 RGS2 LSM5 DUSP11 OXA1L SUPV3L1 ADI1 RBM34 PRKRA

Gene set: CRCGN014_HEPG2_24H:I23
o,o-diethyl o-(4-nitrophenyl) thiophosphate 21.22 um perturbation at 24 h in HEPG2 (Carcinogenome)
